Organism: Homo sapiens
Source: Enrichr library Disease Perturbations from GEO
Set type: genes differentially expressed in disease samples or models against controls
Resource: http://www.ncbi.nlm.nih.gov/geo/

Up-regulated or higher (266):
ACTA1, ADAMDEC1, ADM2, ANKRD1, ANKRD2, ANLN, APOA2, APOF, ARSI, ASB16, ASPM, ASPN, ASZ1, AURKA, AZU1, B4GALNT2, BGN, BIRC5, BMPR1B, BPIFB1, C14ORF184, C1QTNF6, C3orf80, C5AR2, C8A,
CABP2, CAPSL, CBLN2, CCN4, CCNA2, CCNE2, CCR7, CD177, CD207, CD37, CD70, CDC45, CDCA8, CEACAM6, CEP55, CFHR4, CHAC1, CHIAP2, CHRDL2, CHST6, CILP, CILP2, CIMIP1, CKAP2L, CLEC3A,
CLEC4D, CLEC5A, COL10A1, COL11A1, COL5A1, COL5A2, COMP, CRIP1, CRIP2, CRMP1, CST1, CST2, CT83, CTHRC1, CXCL10, CXCL11, CXCL9, CYP4F30P, DCAF4L1, DEPDC1, DLGAP5, DNASE2B, E2F8, ELAVL2, EPIST,
EPYC, EXD1, EXO1, FGA, FN1, FNDC1, FOXM1, FRY-AS1, GAD1, GALNTL5, GARIN1A, GC, GJB2, GPR35, GPR84, GPRC5A, GREB1L, GUCY1B2, H2AC13, H2AC17, H2BC11, H2BC3, H2BC4, H3C10, H3C8,
H4C4, HES2, HES5, HJURP, HMMR, HORMAD1, HP, HPR, HSD17B6, HYAL4, IBSP, IFI6, IGFBP7-AS1, IGFBPL1, IL2RG, INHBA, ISG15, KCNK15, KIF24, KIF2C, LAMP5, LBP, LCTL, LEF1-AS1, LHX2,
LIMD2, LINC00668, LINC01087, LINC01115, LINC01426, LINC01555, LINC02901, LOC100093631, LOC100128727, LOC100130458, LOC100132207, LOC100287221, LOC100288009, LOC100505574, LOC100506585, LOC100506827, LOC101927359, LOC101927539, LOC101927769, LOC101928401, LOC101928580, LOC101929122, LOC101929504, LOC153811, LOC283435,
LOC284379, LOC285957, LOC286083, LOC388882, LOC400768, LOC400958, LOC441454, LOC51145, LOC643711, LRRC15, MAGEA5P, MATN3, MBL2, MELK, MFAP2, MGAM, MIR181A2HG, MIR9-2HG, MKI67, MMP1, MMP10, MMP11, MMP13, MMP3, MMP9,
MROCKI, MS4A8, MTHFD2, NCAPG, NEK2, NKAIN1, NKX2-2, NME8, NOX4, NPTX2, NUF2, NUSAP1, NXPH1, OLFML2B, OLR1, OR2B2, ORM1, ORM2, PATE2, PBK, PCOTH, PCSK1, PITX1, PLA1A, PLA2G10,
PLPP4, POU6F2-AS2, PPEF1, PRAME, PRSS2, PSCA, PTPRCAP, PTTG1, PTTG3P, PYDC1, RAB43, RAC3, RDM1, RHBDL2, RNFT2, RRM2, RSU1P2, RUNX1-IT1, S100A12, S100A7, S100P, SCG2, SDR9C7, SDS, SH3GL2,
SHISAL1, SIGLEC12, SIX4, SLAMF8, SLC35D3, SLC44A4, SLC6A4, SLIT2-IT1, SNORA21, SOHLH1, SPC25, SPO11, SPP1, SPRR1B, SQLE, SRPK3, SUGT1, SULF1, SULT2A1, SYNDIG1, SYNGR3, SYNPR, SYT14, TERB2, TMPRSS4,
TNFSF4, TNNT1, TOP2A, TPX2, TRAF2, TREM1, TRH, TRPM2, TTR, UBE2C, UBE2T, UHRF1, UPK2, UTS2, VCAN, WNT7B

Down-regulated or lower (334):
ACADL, ACTA2, ADAMTS5, ADH1C, AFP, AGBL1, AK5, AKAP19, AKIRIN2-AS1, ALKAL2, AMIGO2, ANGPTL7, ANKRD29, APCDD1, APCDD1L, APELA, APOD, AQP5, ARC, ARGLU1-DT, ARHGAP36, ASTN1, ATP13A4-AS1, BBOX1, BNC1,
BRINP3, BTN1A1, C16orf89, C1QTNF4, CA4, CAPN6, CAPZA3, CARMN, CAVIN2, CCL28, CCNT2-AS1, CCSER1, CD300LD-AS1, CFD, CHGA, CHRDL1, CHST9, CITED1, CLCA4, CLDN8, CLDND2, CLEC3B, CNN1, COL17A1, COL4A6,
COL6A6, CPB1, CSN2, CSN3, CUX2, CX3CL1, CXCL5, CXCL6, CYP24A1, CYP51A1-AS1, CYP7A1, DAPL1, DCX, DDX19B, DENND2A, DIRAS2, DLK1, DSC1, DUSP6, EBF1, ECRG4, EDN3, EDNRB, EGF, EGR2,
ELF5, ENPP2, ENPP6, ENTREP1, FABP7, FAM184A, FAM201A, FAM3B, FAM3D, FBXL22, FGF14-IT1, FGF21, FGF3, FGFBP1, FLJ25694, FMO1, FMO2, FREM1, FSTL5, GABRP, GAL3ST1, GHR, GLRA3, GNAS-AS1, GPC3,
GPIHBP1, GPM6B, GREM2, GRIA3, GRIA4, GSTM5, GSTT2, HAND2-AS1, HEPACAM, HEPACAM2, HERC2P3, HMGCLL1, HMGCS2, HOXA5, HOXA9, HPSE2, HS3ST4, HSD17B2, HYAL1, IGSF1, IGSF10, IL17B, IL22RA2, INSC, IQCN,
IRX1, ISM1, ISX, KCNA1, KCNE1, KCNE5, KCNH8, KCNMB2, KCTD14, KCTD4, KIAA0408, KIT, KL, KLB, KLHL13, KRT15, KRTAP4-2, KRTAP4-4, KRTAP4-7, LALBA, LAMB3, LAMC2, LEP, LGALS7B, LINC00445,
LINC00612, LINC00842, LINC00844, LINC00911, LINC00960, LINC01098, LINC01242, LINC01467, LINC01619, LIPC, LMO7DN, LOC100287676, LOC100287807, LOC100288618, LOC100505614, LOC100505774, LOC100505776, LOC100505797, LOC100505851, LOC100506238, LOC100507248, LOC100510224, LOC101927282, LOC101927292, LOC101927668,
LOC101927870, LOC101928135, LOC101928519, LOC101928809, LOC101929570, LOC101929717, LOC102723448, LOC157503, LOC158434, LOC284578, LOC286058, LOC286189, LOC389895, LOC401433, LOC440570, LOC441242, LOC646484, LOC731932, LRRC3B, LRRN4CL, LRRTM2, LTF, LVRN, LYVE1, MAB21L1,
MAGEB6, MAGI1-IT1, MAMDC2, MAP3K15, MAP7D2, MATN2, MMAB, MME, MTTP, MUC15, MUCL1, MYBPC1, MYH1, MYH3, NAA80, NAG18, NECTIN3-AS1, NIM1K, NKAIN2, NKAIN3, NLGN1, NR3C2, NRG3, NRTN, NTF3,
NTF4, NTS, OPRPN, OR10D3, OTOGL, OXGR1, OXTR, PAK3, PAK5, PAMR1, PCDHA3, PGM5P1, PHYHIP, PIGR, PIK3C2G, PIP, PKHD1L1, PLAGL1, PLD5, PLIN1, PLP1, PMS2P4, PNLIPRP3, PON3, POU3F3,
PPBP, PRIMA1, PRO1804, PROM1, PTCHD1, PTH2R, PTHLH, PTPRZ1, RASL10A, RELN, RFX6, RNASE7, RNF128, RNF186, ROPN1, ROPN1B, RRS1-DT, RSPO1, RUNDC3B, RYR3, SAMD5, SCGB1D2, SCGB2A2, SCGB3A1, SCN2A,
SCN3B, SCN4A, SCN4B, SEL1L2, SEMA3G, SH3BGRL2, SLAIN1, SLC13A2, SLC26A3, SLC26A4, SLC27A6, SLC5A2, SLC6A14, SLC7A3, SLCO1A2, SLITRK5, SMIM10L2B, SMYD1, SNORA78, SNORC, SNORD114-3, SOSTDC1, SOX8, SP3P, SPHKAP,
SPINK5, SPRY2, SRPX, STX19, TAC1, TAT, TBC1D8, TCEAL7, TDRD12, TENM2, TFPI2, TGFBR3, TM4SF18, TMED6, TMEM132C, TMEM178A, TMEM213, TMEM217, TNMD, TP53AIP1, TSHZ2, TSPAN8, TUBB2B, TUSC8, UGT2B28,
USHBP1, VEGFD, WDR86, WIF1, XKR4, ZBTB16, ZCCHC12, ZIC5, ZNF711

Set: breast adenocarcinoma DOID-3458 human GSE61304 sample 1071
Study: GSE61304
